# Cell-essential genes in MEF

Organism: Mus musculus
Source: BioGRID ORCS
Library: GECKO v2 (mouse) (CRISPRn, knockout, Cas9)
Format: Pool, negative selection
Genes scored: 293
Analysis: MaGeCK
Study: Norton JP (2021), PMID 34016692

Authors screened for genes whose KO resulted in decreased growth of Trp53-null MEFs

Hits (293):
Btbd35f20, Rps15a, Psma4, Aldoa, Gtpbp4, Slc35b2, Eef2, Rpl37a, Tti2, Tuba1c, Rps27rt, H2bc13, Rpl7, Vcp, Rpl30, Rpl35, Ftsj3, Gpx4, Hspa5, Polr3k, Rps18, Rps4x, Ddx10, Potefam3e, Itgav,
Lrr1, Rpl14, Rpl21, Fndc3b, Actb, Rpl12, Mir3470a, Cct8, Atp2a2, Rps29, Stx5a, Sdad1, H4c12, Psmd14, Zpr1, Mrpl12, Yap1, Rps13, Rpl13, Rac1, Cltc, Psmb4, Ddx19a, Fbxo5, Cct3,
Rps3, Mcm10, Rpl9, Pabpn1, Phb1, Actl6a, Rpa2, Ints9, Erh, Thap11, Rpl36a, Pstk, H2bc24, Tcp1, Eif3m, Rngtt, Tma16, Actg1, Upf1, Bud31, Mms22l, Rpl23a, Rpl10a, Lamtor1, Rrm2,
Luc7l3, Rrm1, Pdgfrb, Ercc2, Pabpc1, Jun, Cdca8, Taf7, Dhps, Pfdn1, Oip5, Pop7, Lsm3, Cenpm, Rpl13a, Fnta, Ppan, Atad3a, Psmc4, Rpl24, Ccdc86, Ddx56, Cdc45, Eif6, Gm10408,
Kdm6a, Ciao2b, Ddx55, Rps6, Espl1, Rpl23, Actr10, Wars1, H4c4, Naca, Gm14632, Nsmce3, Sumo2, Pramel42, Rps15, Tubb5, Snu13, Iars2, Snrpf, Gm5862, Timm29, Eif4a3, Ncbp1, Naa20, Nop56,
Kars1, Rangap1, Psmd6, Ccnt1, Nsf, Znhit2, Cdt1, Rpl26, Mybbp1a, Polr2l, Phb2, Snrpd1, Mcat, Ran, Vmn1r37, Rps23rg1, Rpl38, Ppp2r1a, Qrsl1, Snrnp200, Gm3411, Dhx33, Pes1, Psmd8, Gm14308,
Mir682, Cct4, Mrpl57, Pars2, Mir5098, Polr2h, Med26, Cdin1, Gtf2h3, Mrpl43, Elp1, Mdn1, Tsg101, Dad1, Zfp997, Entrep1, Rps27, Rer1, Uba52, Ttc27, Spin2-ps1, E2f1, Rplp2, Dpagt1, Yae1d1,
Ep300, Cpsf1, Cdc16, Eif2b2, Ss18l2, Rps11, Brca1, Ppp1r12a, Lars2, Commd3, Polr3b, Rbbp4, Mir466d, Usp7, Cops5, Numa1, Sf3a1, Pmf1, Rpa1, Prpf38a, Rraga, Guk1, Snrpd2, Taf2, Thoc2,
Polr1b, Rcc1, Pfn1, Rpl8, Capzb, Mir6236, Chmp3, Zbtb43, Ppp4c, Gm10377, Mrpl22, Ciao3, Sys1, Lamtor5, Gm5795, Sp3, Pop1, Rplp0, Prpf8, Ppp1ca, H2ac18, Cdk9, Rpl10, Npat, Ipo11,
Bltp2, Psma5, Igf1r, Btbd35f14, Wdhd1, Myc, Dhx36, Grwd1, Tmed10, Rpl17, Vmn2r43, Sem1, Elob, Arf2, Taf8, Utp18, Rpl7l1, Rnasek, Tbcd, Pak1ip1, Polr2d, Rbm22, Topbp1, Lsm2, Rpl34-ps1,
Cul3, Hspa8, Tbcb, Srsf7, Mcm3ap, Ywhaq, Tpt1, Rps28, Cdh1, Cops4, Grb2, Ndufb9, Hus1, Mfap1b, Rnf40, B3galt6, Polr3h, Nup62, Rpl27, Nol9, Eif5a, Mup13, Rps24, Rpl18a, Rps17,
Vps25, Speer1h, Alyref, Nop2, Fstl3, Vmn1r114, Vps28, H2ac11, Vmn2r35, Btbd35f15, Pramel57, H2bc14, Tuba1b, Mir7025, H2bc7, Vmn1r155, Vmn2r31, Alyreffm11

Cells: MEF (Embryonic Fibroblast Cell Line)
Setup: Timecourse, 12 Doublings
Phenotype: cell proliferation
